LJP005 SKBR3 3H-pelitinib-10
Homo sapiens, Enrichr library LINCS L1000 Chem Pert

Set type: genes differentially expressed after treatment with a drug or compound
Resource: https://clue.io/

Up-regulated or higher (76):
APOBEC3B DLGAP5 NTRK2 NEAT1 KLF6 TMEM47 PLK1 FHL1 PFKFB3 H2BC8 SFRP1 YKT6 CENPE HCAR3 ADM TNFAIP3 AKR1B10 CD69 AURKA DEFB1 TWIST1 NPR3 UCHL1 HSPA6 CDKN1B
ERAP2 HMMR MT1F MT1H PCK1 C6orf62 HSPA1A ZFP36L2 SLC4A4 KIF20A DDIT4 ATF3 BST2 GLIPR1 JUN MT1G LDLR H2AC8 ID3 BAG3 ID1 EGFR HMOX1 MT1E S100A2
PSRC1 SGK1 PDE4B RHOB NRGN PDZK1IP1 PTX3 JUNB SH3TC1 DNAJB1 NFKBIA H3C10 UBE2C GADD45B SPOCK1 H2BC5 SERPINA3 SLC26A2 ZFP36 PENK PROM1 ACSL1 TICAM1 TSC22D3 CRYAB
NEK2

Down-regulated or lower (43):
AGR2 ALDH1A2 ANXA3 APOD AREG ASPH BTBD3 CCL19 COL15A1 COL3A1 COL4A5 CST7 CTSH DCN DEGS1 DUSP4 ENOPH1 FST HLA-DQA1 HLA-DQB1 HPGD IFITM3 ITM2A JAG1 LGR5
LYZ MARCKSL1 MAT2A MMP12 MMP9 MYO1B PTGDS RGS16 RRS1 S100A9 S100P SELENOP SYNE3 TFPI TM4SF1 TPSAB1 TPSB2 TSPAN8
